Organism: Mus musculus
Source: Enrichr library RNAseq Automatic GEO Signatures Mouse
Set type: genes differentially expressed between conditions of a GEO RNA-seq study

Up-regulated or higher (250):
Celf6, Rab11fip4, Smarcc1, Gns, Cnot6, Tnc, Shisal1, Npc2, Cbx5, St6galnac2, Pttg1ip, Pitpnm2, Ncam1, Prr14l, Insig1, Ube4b, Hmgcs1, Ankrd13c, Smpd2, Igf1r, Bnip3l, Armc1, Slc20a1, Retreg1, Eml1,
Saxo6, Susd4, Snx30, Nup50, Fndc3a, Marchf6, Golm2, Xpr1, Cbx6, Map3k5, Fam20b, Myh9, Arhgef10l, Gpcpd1, Dnmt3a, Rap1b, Aopep, Morf4l1, Trp53inp2, Agr2, Inhbb, Foxp4, Fignl2, Mxd4, Cpne3,
Oxct1, Dtna, Spty2d1, Chd3, Cxadr, Plcb4, Gabarap, Hmgn2, Chp1, Cyp51, Grina, Abca5, Kmt5a, Lactbl1, Por, Usp38, Galnt1, Uck2, Fkbp5, Ap3m1, Map3k7, Nap1l5, Xpot, Usf3, Selenbp1,
Jund, Tdg, Svil, Miga1, Serinc5, Tpd52, Nckap1, Psen1, Tmtc3, Septin8, Cd46, Sgpp2, Nefh, Bcat1, Ptp4a1, Man2a1, Msmo1, Kcnab1, Xkr6, Diaph3, Parvb, Plekha8, Tet3, Iars1, Igf2r,
Igsf3, Arid3b, Slc16a6, Naa35, Atp1a1, Ankrd52, Il6st, Ppp1r15b, Slc38a9, Jam2, Alpk2, Nup155, Atp8a2, Kctd20, Knop1, Fem1b, Foxred2, Dot1l, Rap2c, Ero1a, Dicer1, Slc41a1, Pip4k2c, Slc31a1, Cacna2d4,
Unc5a, Slc39a9, Slc43a2, Yod1, C1ql3, Cfl2, Nfatc3, Arid1b, Dag1, Camta1, Lcor, Gabrr3, Taf9b, Map2k4, Fkbp9, AW549877, Scpep1, Twsg1, Prkar1a, Mogat1, Lrpprc, Phf8, Jarid2, Cnot1, Trim35,
Mfsd12, Srpra, Chfr, Ccnd3, Col17a1, Hmgcr, Ppp3ca, Rbm20, Tor1aip2, Mapk6, Cckbr, Bdh1, Plagl2, Fads1, Ttyh2, Clu, Trak1, Pdzd2, Ammecr1, Pigs, Pmpca, Bcl2l13, Rcor1, Pde6a, Cit,
Arl5b, Skil, Clstn3, Tnrc6b, Ssx2ip, Akt2, Mfhas1, Rnaset2b, Ergic1, Cep170b, Fdft1, Golgb1, Morf4l2, Pank3, Ago2, Chsy1, Mlec, Traf3, Lifr, Tc2n, Galnt7, Stat3, Srebf2, Sqle, Sgcb,
Mmd2, Ndst1, Ccdc6, Qars1, H1f2, Gbf1, Phtf2, Ltn1, Pgm2, Ryk, Zdhhc2, Rhbdd1, Uhmk1, Tab2, Tspan13, Smpd3, Zfp516, Uaca, Bltp2, Brwd3, Arhgap1, Jun, Kif21b, Acsl1, Limch1,
Mapre1, Sez6l2, Setd7, Wnt9a, Ccny, Braf, Lsm14b, Rnf157, Tmed8, Meak7, Cpt1a, Pdia3, Filip1l, Twf1, Smarcd2, Lclat1, Fads2, Nucb1, Tbc1d8, Gfpt1, Stom, Arhgdia, Pter, Myo1e, Vcl

Down-regulated or lower (250):
1700048O20Rik, 2210418O10Rik, 4930447C04Rik, 5730409E04Rik, 6430550D23Rik, A930018M24Rik, Abca1, Acad11, Acot9, Acp6, Adam5, Adcy1, Agbl3, Alk, Alms1-ps2, Amtn, Ankrd24, Apela, Arfgap3, Arid5b, Armc2, Arsk, Asb13, Atg10, B3galnt1,
BB114814, Bnip1, C2cd4c, Ca8, Cacna2d3, Capn2, Capza3, Catspere2, Ccdc141, Ccdc171, Ccdc63, Ccdc93, Cd37, Cdcp3, Cep89, Cflar, Chrna7, Chrnb4, Col4a5, Commd7, Crb1, Crem, Crxos, Cryz, Csdc2,
Ctso, Cutal, Dach1, Dcaf17, Dhodh, Dnaaf11, Dnaaf9, Dnah7b, Dnah7c, Dnah9, Dock3, Dolpp1, Dph5, Dtx3l, Dtx4, Dync2i2, Efcab12, Egf, En2, Entpd4b, Epha8, Ephx1, Erc1, Erdr1x, Ets2,
Fabp7, Fblim1, Fbxo17, Fbxo27, Fbxw21, Fhod1, Flt3l, Fuca2, Fzd5, Gabrd, Glb1l2, Glb1l3, GM13225, Gm14137, Gm29666, Gm38393, Gpr152, H2-M5, H2-Q2, H2-Q4, H2-Q6, Hace1, Hmgn5, Hs6st1, Hs6st2,
Hspa12a, Igtp, Ikbip, Ip6k2, Iqgap2, Itgav, Itpr1, Jph1, Kalrn, Klhl30, Klhl33, L2hgdh, Lactb2, Lap3, Lgi2, Lonrf3, Lrrc4, Lrtm1, Ly75, Lynx1, Lypd6b, Mad2l1, Maml2, Mettl28, Mipol1,
Mmgt2, Mmp17, Mrpl23, Mrpl45, Mrps17, Mthfd2l, Mus81, Myo10, Myo5c, Mzf1, Nanog, Ndufb2, Net1, Neto2, Nln, Nmral1, Nphs1, Nt5c3b, Ntpcr, Nudt12, Ogfrl1, Olfm1, Ovgp1, Pacsin3, Pask,
Pbld2, Pcsk6, Pde1c, Pdlim5, Pdzph1, Peak1, Phkg1, Pick1, Plekhg1, Plin2, Pls3, Pm20d2, Polr1b, Pomt1, Prdm5, Prdm9, Prim1, Prodh, Proser3, Pwwp3b, Pxylp1, Rab27b, Rab37, Rad18, Ralgapa2,
Ralyl, Rbm41, Rd3l, Rsl1, Rspo2, Rtkn2, Runx2, S100a1, Samhd1, Serhl, Sfxn5, Sgms1, Sgsh, Sinhcaf, Slamf1, Slc15a2, Slc17a6, Slc26a4, Slc4a5, Slc67a2, Smyd2, Spata31f3, Spata6, Spef2, Spopl,
Spr, Sprn, Stag3, Steap2, Strip2, Swap70, Taf12, Tars3, Tbc1d1, Tcea3, Tlcd5, Tle3, Tmem126b, Tmem141, Tmem143, Tmem164, Tmem68, Tmlhe, Tmt1a, Top1mt, Triqk, Trmt13, Trub1, Tsga10, Ttc21b,
Tubd1, Ube3d, Unc5d, Vamp1, Vmn1r4, Wdr12, Wnk3, Wscd2, Xlr3a, Zc2hc1c, Zfas1, Zfp1008, Zfp141, Zfp229, Zfp286, Zfp367, Zfp37, Zfp454, Zfp57, Zfp709, Zfp783, Zfp786, Zfp825, Zfp947, Zxdc

Gene set: C-Dgcr8 Cones Different Timepoints GSE58498 1
Study: GSE58498
